Organism: Mus musculus
Source: Enrichr library RNAseq Automatic GEO Signatures Mouse
Set type: genes differentially expressed between conditions of a GEO RNA-seq study

Up-regulated or higher (250):
1810018F18Rik, Aadac, Ace, Ache, Ackr1, Acvrl1, Adcy4, Adgrf5, Adgrl4, Adh4, Agtr1a, Alox12, Alpl, Amy1, Amy2b, Aqp1, Aqp12, Aqp8, Arap3, Arhgef10, Arhgef15, AU021092, Batf2, BB114814, Bche,
Bglap3, Bmpr1b, Bst1, Btnl9, C7, Ca4, Calml4, Casp9, Casq2, Cavin2, Ccl21a, CCL21C, Ccm2l, Cd300lg, Cd3e, Cd3g, Cd7, Cd74, Cela3a, Ces1d, Ces2e, Ces2g, Cfap74, Chdh, Ciita,
Cldn15, Clec14a, Clec1a, Clec3b, Clec9a, Cnot8, Col13a1, Col4a3, Col4a4, Crispld1, Ctrc, Cyp2d22, Cyp4b1, Cytl1, Cyyr1, Depp1, Derl3, Dgka, Dock3, Gpt, Dpep1, Dqx1, Dysf, Egfl7, Ehd4,
Emcn, Eno1b, Enpp6, Epas1, Ephx3, Esm1, Exoc3l2, Fam107a, Fgd5, Fgf1, Fgfr3, Flt1, Flt4, Fmo2, Fosb, Gabra4, Galnt15, Gamt, Gata2, Gjb1, Gjc2, Gm10382, Gm11868, Gm12250, Gm12663,
Gm14681, Gm5611, Gm6685, Gm6969, Gm7901, Gm8797, Gnmt, Grid2ip, Gsdmd, Gvin-ps4, Gvin-ps6, Gzma, Gzmb, H2-Aa, H2-Ab1, H2-Eb1, H2-Q10, H2-Q6, H2-T27, H2-T5, H2bc12, Hamp2, Hba-a1, Hbb-bs, Hbb-bt,
Hecw2, Ifi203, Ifi203-ps, Ifi206, Ifi44, Il22ra1, Irf7, Itga10, Itgad, Itih4, Kank3, Kcnh5, Kdr, Klk1b5, Lcat, Lepr, Lgals12, Lgals4, Ly6c1, Mapk12, Mgll, Mmrn1, Mmrn2, Mrap2, Myh11,
Nherf2, Nkg7, Nmnat2, Npas4, Nphs1, Oas2, Oas3, Obp2b, Pah, Pcdh17, Pcp4, Pcp4l1, Pdia2, Pdzd2, Ggt1, Pik3c2b, Pik3r6, Pkn3, Pla2g1b, Plbd1, Plpp1, Plvap, Podn, Podxl, Rbp7,
Ppp1r16b, Ppp1r1b, Prex2, Prkch, Ptprb, Rab26, Rapgef3, Rasa4, Rasgrp2, Rasgrp3, Rbpjl, Rgcc, Ripor2, Zfp36, Robo4, RP24-78F23.1, Rpl34-ps1, Rsad2, Rtn1, Scn4b, Sdr9c7, Selp, Sema4g, Septin4, Sgk1,
Shank1, Shank3, She, Slc22a4, Slc25a45, Slc26a6, Slc27a2, Slc27a3, Slc35f4, Slc39a5, Slc5a1, Slco2a1, Slfn5, Slitrk3, Xdh, Sost, Sox18, Sp100, St8sia6, Stum, Sult1a1, Susd2, Syt15, Tek, Tff2,
Thbd, Tie1, Tm6sf2, Tmed11, Tmem204, Tmem255b, Tmem44, Tnfsf10, Trib2, Trim30d, Trpc4, Tstd1, Txnip, Ubd, Ubxn11, Unc45b, Ushbp1, Vtn, Wdr97, Zbp1, Zbtb16, Zbtb46, Zdhhc22, Zfp366, Zg16

Down-regulated or lower (250):
Igf2bp2, Hs2st1, Mki67, Ikbkg, Fam163a, Ywhag, Wee1, Ncapg2, Abhd17c, Kpna1, Armc10, Pak3, Tacc3, Soat1, Pcdhb17, Ctso, Scarb2, Fancd2, Ncaph, Wipi1, Melk, Kif2c, Id2, Snx4, Nusap1,
Pard6g, Srxn1, Pbk, Gars1, Gas2l3, Lyplal1, Atp6v1a, Bub1, Pbxip1, Ctsl, Hmox1, Pja1, Slc7a11, H1f2, Usp12, Ndc1, Sgo2a, Cenpe, Vat1l, Trim59, Arhgap11a, Mcm6, GM15662, Ube2c, Pabpc1,
Tmprss2, Twf1, Spsb1, Smarcc1, Cenpa, Hmgb2, Knstrn, Igfbp5, Kansl2, Ccnb1, Lrrc8d, Eif4b, Tnfrsf21, Apobec1, 9530068E07Rik, Shisal2b, Shcbp1, Pex19, Cdnf, Agfg1, Ncapg, Gnai3, Dipk2a, Igf1r, Rraga,
Dtl, Cip2a, Ugt1a6a, Rad18, Pdk4, Psme4, Zdhhc3, Tmem127, Diaph3, Eaf1, St3gal5, Usp22, Rad51, Ckap2l, Ttc9, Cep55, Stmn1, Brca1, Prr11, Nek2, Tpx2, Kif4, Zfp367, Clspn, Asb4,
Vrk1, Racgap1, Gclm, Pgam5, Mybl1, Esco2, Susd1, Adora2b, Gclc, Rrm1, Cdk1, Hgsnat, Birc5, Lrguk, Hmmr, Ect2, Polq, Tfrc, Dlgap5, Kif11, Ppat, Aga, Mcm4, Aurka, Pcna,
Asf1b, Pea15a, Adam9, Atad2, Wfdc16, Bzw1, Oip5, Galc, Bard1, Inpp5f, Kif20b, Fitm2, Mcm8, Prmt6, Pnma8a, Trib3, Kif15, Lrtm2, Cenpf, Erich6, Syt11, Thap12, Fkbp1a, Lars1, Bub1b,
Ercc6l, Stat3, Slc44a1, Kpna2, Hnrnpa0, Cyp51, Gch1, Ddx19b, Gabbr2, Dsn1, Oacyl, Sqstm1, Usp38, Ska3, Gpx2, Arl6ip1, Stil, Col5a2, Cdca2, Gtse1, Zwint, Parpbp, Epb41l4a, Stard5, Hspa9,
Exo1, Pde4b, Ckap2, Emd, Kif23, Peg10, Fam167a, Glud1, Stk26, Gas2, Paqr9, Lars2, Kntc1, Sowahc, Tmt1a, Ide, Kpnb1, Smc2, Top2a, Btg3, Aspm, Pde12, Cask, Gen1, Knl1,
Anln, Psmd1, Ccna2, Akirin1, Nuf2, Txnrd1, Fignl1, Gtf3c4, Mapk6, Arg1, Prc1, Cdca3, Zwilch, Mastl, Atxn10, Kif20a, Slco1a6, Spdl1, Rlim, Rwdd4a, Uhmk1, Mad2l1, 4930579G24Rik, Ca15, Gsdma,
Rbbp7, Mex3b, Pttg1, Jade1, Ets2, Ctsb, Ccnb2, Nudt11, Rpl34, Enc1, Lyrm7, Dusp8, Fam91a1, Spc24, Pcolce2, Rbpms, Cacna2d4, Eif3c, Syt5, Hpgds, Gsr, Actl6a, Fn1, Ttk, Gnl3l

Set: Active Enhancers Secretion Risk GSE69889 2
Study: GSE69889
